Organism: Homo sapiens
Source: Enrichr library LINCS L1000 Chem Pert
Set type: genes differentially expressed after treatment with a drug or compound
Resource: https://clue.io/

Up-regulated or higher (102):
CACNA1G ACSL1 KERA B3GALT4 PPFIBP2 ADAMTS8 ITGA1 IFNGR1 TRBV10-2 CLCNKB IL15 VIPAS39 TANC2 HMOX1 PRKCI PKP3 ZNF492 CARD8 ITGA10 NBR1 IFT81 NCR3 FERMT2 TALDO1 MEIS3P1
BLOC1S1 ADA TAPBPL LHCGR BLNK LPAL2 MLNR ULK2 COL4A3 PRPF18 JPT2 PIP4K2A KDM4A NIPSNAP1 PGGT1B ITGA2B CCND2 LOC100508797 MT1G HUS1 BCL7C NRP1 COCH FBXO24 RENBP
HESX1 F3 MAPRE3 KBTBD11 ZFAND5 ELAVL2 DGCR6L GREM1 IL17RC AGO2 KHSRP DUSP7 HSPA1L HAVCR1 PIP DYRK2 KRT31 GNL3L CHML GART RAD50 CCNC DPYSL4 HTR3A GJD2
ATF5 ATN1 FUBP1 LMO4 PTMA TNFAIP8 HUNK GSAP C6orf62 CASP6 IFT122 KCNK15 IFNA2 GTF2H2B MAP2K2 GGCX KCND3 NPAS1 NPR1 PPP1CA RTN3 NOVA2 MTMR7 ADCY9 LIMCH1
NOS2 IFI44L

Down-regulated or lower (97):
LAGE3 DCPS ATP6V1D TFDP1 ASGR2 THAP11 ESRRA CYP2D6 NUS1P3 MYL9 AP1M2 GDPD5 HEBP1 CES3 ESS2 RECK ASB1 RBM15B DDR2 HNRNPH2 ARHGEF40 DNASE1L1 ADCK2 TOR1A CACNA1I
CDC40 ARPC2 GGCX DAXX AGL EIF3H CORO1A UBE3B CD33 HAMP CCL5 BIN1 EHMT1 CCHCR1 LCOR NOP14-AS1 REEP4 STAT5B DNAJC4 SKIC2 AMH C2CD2 OXCT1 PTK2B GFI1B
ELF5 GAP43 EPHA3 BABAM2 SATB1 CLDN9 BAD HLTF FERMT2 CD86 GATA3 DDX19A DUSP3 CD47 DEGS1 ADM COL5A1 ACOT13 CNIH1 CDKL5 CENPA PARP2 PRB1 TBP CIITA
FPGT PAFAH1B3 H2AZ2 FGFR2 LSR RAB27A CCDC33 ARID5A HROB SNCA GNPDA1 PSME2 CCDC40 DPYD ZNF862 ARIH2 TIMM17B CREB3L1 CPNE6 ATP2C1 JMJD6 GFER

Gene list: CPC009 A549 24H-wortmannin-10.0
